Organism: Homo sapiens
Source: Enrichr library LINCS L1000 Chem Pert Consensus Sigs
Set type: genes differentially expressed after treatment with a drug or compound
Resource: https://maayanlab.cloud/sigcom-lincs/#/Download

Up-regulated or higher (248):
ACAT2, ACTA2, ADGRF5, ADGRL2, ALCAM, ALG8, AMOTL2, ANK3, APEX1, ARHGAP29, ARPC1A, ASAH1, AZGP1, BCAM, BET1, BEX1, BGN, BSCL2, CADPS2, CALB2, CALR, CANX, CCDC198, CCND2, CCNG2,
CCT8, CD59, CDSN, CHGB, CHI3L2, CNN3, CNTNAP2, COL4A3, CORO1C, CRHBP, CRYBG1, CSE1L, CTNND1, CTSO, CXADR, CXCL13, CXCL14, CXCL9, CYB5A, DCX, DCXR, DDX21, DHCR24, DNAJA3, DPYS,
DSP, ECHDC3, EFHD1, EFNA1, EIF3A, EIF3B, EIF4A3, EIF4H, EIF5A, ELF5, EMX2, ENC1, ENPP2, EPHA2, ESM1, F2RL1, F5, FABP4, FABP7, FAM3C, FASN, FBP1, FBXO21, FCN3, FLRT3,
FMO1, FOLR1, FOXC1, FSCN1, FXYD2, GADD45B, GATA3, GJA1, GLO1, GNAS, GOLM1, GPR37, GRB14, GRB7, GSE1, GUCY1A1, HEY1, HLA-DMA, HLA-DOB, HLA-DPA1, HLA-DQA1, HLA-DQB1, HOXA5, HPGD, HSD17B2,
HSP90AA1, HSP90AB1, HSPA6, HYOU1, IER2, IGFBP4, IGSF3, IMPA2, IMPDH2, INA, INHBB, IRX5, IVL, JPT1, KLK5, KRT23, KRT7, LAMP3, LAP3, LARP4, LGALS2, LGMN, LMAN1, LRP2, LY6E,
LYPLA1, MACF1, MAP7, MARCKSL1, MCCC2, MDFIC, MELK, MRPL12, MRPL15, MRPL58, MRPS16, MRPS33, MRPS7, MS4A1, MYCN, MYH10, MYO1B, NDN, NEBL, NFATC3, NFKBIE, NHERF1, NOL11, NOLC1, NUP205,
NUP85, OSBPL10, OXA1L, PAH, PAICS, PAWR, PDZK1, PERP, PGAM1, PHLDA1, PIEZO1, PIP, PLAAT3, PLCL1, PLIN2, PLK1, PLK2, PLPPR1, PLS3, PON3, POSTN, PPA1, PRDX1, PRMT1, PSIP1,
PSMA2, PSMB2, PSMB5, PSMD12, PTGER3, RAB25, RAB38, RASGRP3, RPA3, SCGB1A1, SCGB1D2, SCGB2A2, SEC14L1, SELENOP, SERPINB3, SERPINB4, SERPINF2, SERPING1, SERPINI1, SFTPB, SLAMF1, SLC17A3, SLC25A6, SLC34A2, SLC38A1,
SLC39A6, SLC5A6, SLC6A14, SLF2, SNX10, SPRED2, SPRY4, STAP1, STK39, STX1A, SUPV3L1, SWAP70, SYNJ2, SYT1, TACSTD2, TAGLN, TBC1D9, TCAF1, TDO2, TFAM, TFPI2, TLK2, TM4SF1, TMEM70, TMPO,
TMSB15A, TNFRSF17, TOM1L1, TOP1, TOP2A, TP53, TPD52, TSPAN12, TSPAN13, TTN, TUBB2B, TUBB3, UBE2A, UBE2C, USO1, USP6NL, VANGL1, VAPA, VCP, WASL, YTHDF1, ZBTB38, ZEB1

Down-regulated or lower (247):
PPP2R3C ADA HLA-B C5AR1 PHF1 CPA3 CHST2 ARGLU1 TMC5 S100A8 GMFG TSPAN8 CEACAM7 AZU1 MICA AKR1C3 PDLIM1 DAAM2 GSTP1 CPM AK1 NBL1 CXCL8 AOC1 ACOT9
PCP4 IKZF1 MDK IRS2 GRK5 TMPRSS4 FHL1 TOB1 WFDC1 NMU PNMA1 MATN2 UBR7 HIPK1 EVI2A HECA MT1F FOXF1 GPER1 F3 LOXL2 REG3A UBAC1 QPCT SLC7A11
PLTP RGS1 REG1B MMP12 OGFRL1 CCL5 PDGFRL ITGA5 SRGN SNRK FBLN1 FBN1 ALOX5AP MUC4 N4BP2L2 R3HDM4 SLC11A2 FYB1 NCK2 CYBA PCSK5 RAMP1 S100P TSPO DNM1
IL24 NID2 CXCL5 CLEC2B PRAME FOXF2 TMOD1 TYROBP PRSS21 KLRB1 SLC2A5 CTNNB1 OLFM4 EIF2AK3 HPSE SERPINE2 CHST15 AKAP8 HNMT CCN3 GALNT12 AXL GPX7 IL7R TPSAB1
SULT1A1 GPSM3 EFHC1 LCN2 SYNE1 FEZ1 EBP DKK3 LEF1 ALDH1A1 SAMSN1 IGFBP6 CCL20 GPC1 RNF11 C1R CSRP1 ERAP2 TGFB1I1 MPP1 GNG11 ADAMDEC1 PDLIM4 NCF4 S100A6
NQO1 TPSB2 MMP7 CARD10 CSGALNACT1 REG1A DYRK2 LPAR2 LEFTY1 GREM1 FOXO1 GATA2 SERPINA1 NMRK1 DHRS2 PID1 PIK3IP1 PAK6 PHYH PLA2G15 EPHB2 DEFA6 CXCL1 EFHD2 CD99
TCF7 TSC22D3 SPON2 COL6A2 ZEB2 PLN KDELR3 MOK CTDSP1 CD69 CEACAM5 LTBP3 RIN3 ARAP3 AHNAK2 FPR1 COL16A1 PGGHG FADS3 DIXDC1 RGS2 TPST2 MT1M FTH1 COL14A1
NR0B1 MS4A4A WNT5A TPD52L2 QPRT PER2 GPX2 FCGBP AKR1B10 LILRA2 GALNT2 ZBTB48 MXRA5 S100A12 CTSZ PRDX2 CD3D CFB FAR2 CLEC5A COL7A1 LPAR6 KIT CPQ G6PD
SAP18 MAN2B2 BIK QKI ALOX5 SCG5 CFD LTBP1 RPS4Y1 TSC22D1 MSX1 ITK FCER1G TGFBI NR3C1 ATP2A3 CRLF1 CLC SNAP23 ACKR3 SESN1 SLC38A6 MXRA7 VPS13C TNFRSF25
FADS1 SPON1 S100A9 SORD LTF TLE1 FXYD5 EML3 SDC2 SMYD3 GCLC SEC62 CLEC11A C3AR1 MID1 PSMB8 SERINC5 LYZ ANPEP ABCC1 CDH17 PIR

Gene list: SA-1938867
